Organism: Homo sapiens
Source: Enrichr library LINCS L1000 Chem Pert
Set type: genes differentially expressed after treatment with a drug or compound
Resource: https://clue.io/

Up-regulated or higher (82):
AIRIM, PLSCR2, ISL1, RPL31, EI24, NOSIP, SORBS3, CMAS, DYNC1LI2, POLR2J, SOX11, WSB2, RFX1, SLC30A10, NPHP4, VEGFA, CD164, PODXL, WNT7A, TMCO1, NFIB, REEP4, EPOR, PRX, HNRNPH2,
SRGN, TERF2IP, AASS, MLEC, NPEPL1, ANGEL2, GRM1, DCAF11, MTMR7, DDB2, CCND2, ARID5B, CYTH2, SLC29A1, ZNF83, ANAPC5, FGFR1, PLPBP, DNAH6, BCAN, C4BPA, CCDC25, SPN, SLC38A7, C6orf62,
ERG28, HAVCR1, PPP1R14B, PKLR, SPINK2, ADH5, ITPR1, MAP2K3, CHKB, PPP2R5A, MSX1, NR3C1, BABAM2, RPA1, SERPINB13, CBLL1, HMOX1, SLC38A6, NCR3, ZNF821, SOD2, ATP2C1, RREB1, DTNA, SRC,
SPAG7, GADD45B, GRK6, CCDC59, PLXDC1, PTK2B, RGS9

Down-regulated or lower (78):
ABCE1, ABHD6, ADAM17, ADM, ADRB3, AKR1B1, ALDH3A1, ALOX5AP, AMACR, AMZ2, ANK2, ANO10, APOE, ARHGAP25, ATG3, ATP2A3, BAZ2A, BCLAF1, BCR, BHLHE40, BMP3, BUB1, CA4, CACNB1, CAPN10,
CARMIL1, CASP10, CCL18, CCL19, CD44, CDK16, CENPS, CHD1L, CHD8, CHRNG, CLN3, CNOT8, CRB1, DDIT4, DHRS2, DLEC1, DRAP1, EHMT1, FAM149B1, FAM234B, FBXO11, GABRR2, GART, GINS1, GNG11,
GOLGB1, GPD2, HDAC6, HLA-DMA, HLA-DRA, HNRNPAB, JPT2, KCNMA1, KLK3, KRT34, LINC01565, MAP3K3, MFSD1, MIS18A, NABP1, NPC1, NRF1, OGDH, OSM, PLPP1, PPP1CA, PRAMEF11, PSMG1, QTGAL, SESN1,
SH3BP5, SMNDC1, ZNF329

Set: CPC006 HT115 6H-BRD-K57080016-80.0
